Gene list: Systems-Guided Forward Replication Etaa1 GSE99144 1
Species: Mus musculus
Database: Enrichr library RNAseq Automatic GEO Signatures Mouse
Study: GSE99144
Set type: genes differentially expressed between conditions of a GEO RNA-seq study

Up-regulated or higher (250):
Dcun1d3, Ccr7, Prrg4, Bcl3, Fbxw9, Nfkbia, Havcr2, Phb2, S100a3, St14, Tnfsf8, Rhod, Fas, Ppa1, Tacc2, Ptp4a3, Tg, Bcl2a1d, Mybbp1a, Ruvbl2, Dapk1, Nefh, Hspa9, Slc12a2, Slc7a5,
Ruvbl1, Junb, Hsp90ab1, Dclk1, Polk, Zc3h12d, Gm4459, Ccng1, Fosb, Hspd1, Hsp90aa1, Cd200, Perp, Chlsn, Phlda3, Gcnt1, Eng, Dglucy, Csnk1g1, Ogdhl, Zmat3, Nop2, Mrpl38, Hk2, Tbc1d8,
Glipr1, Prkce, Fdft1, Il21, Map7, Mx2, Rangrf, Kdm5b, Asns, Rrp15, Utf1, Ephx1, Tnfaip3, Noc2l, Chst2, Gpatch4, Cad, Hnrnpa1, Cycs, Rfk, Bax, St13, Trib2, Dnajb14, Ankrd28,
Wnt3, Pa2g4, Psmg1, Jag2, Smyd5, Grwd1, Akap1, Epha2, Irf8, Ipo4, Poglut1, Ydjc, Rhbdf2, 9530068E07Rik, Mt1, Srm, Bcat1, Rcl1, Ak4, Prxl2a, Tox, Kank3, Nucleolin, Robo3, Cblb,
Casp3, Gsto1, ADSS, Gm12226, Mettl13, Pabpc4, Adsl, Ifrd1, Zfp385a, Mx1, Dusp6, Nsun2, Lag3, Rps27l, Gnl1, Met, Plekha7, Irf4, Zfp750, Plxna1, Cst7, Cep170b, Top1mt, Ttc27, Tnfsf4,
Naa25, D630045J12Rik, Tubb6, Bbs7, Ak1, Pno1, Tomm40, Ddias, Rnf169, Nos1, Tcp1, Stx1a, Map3k20, Odc1, Aim2, Yap1, Trp53inp1, Inka2, Nampt, Prmt1, Inpp4b, Tnfrsf4, Ybx3, Ddit4, Atad3a,
Trim66, Serpine2, Ei24, Commd3, Dusp4, Dcaf4, Grhl3, Cxcr4, Sesn2, Mthfd1, Cd80, Agpat4, C1qbp, Npm1, Nudcd2, Mettl16, Cfap91, Slc39a14, Ccdc86, Sulf2, Gm16181, Shmt1, Slc19a2, Hspe1, Bloc1s2,
Maged1, Cd81, Gria3, Utp20, Rrp9, Psrc1, Shmt2, Apex1, Cluh, Plk2, Pals2, Ptgfrn, Mdm2, Rgs16, Pla2g12a, Speer1f, Nab2, Dmwd, Aen, Nfkb2, Ier5l, Dcxr, Nle1, Osm, Cdkn1a,
Lrp1, Mcam, Ftsj3, Fdx2, Rxylt1, Aldh4a1, Nolc1, Sdc1, Il2ra, Ahnak2, Ankrd13b, Mrto4, Aatf, Dyrk3, Nop16, Cmpk2, Lap3, Mthfd2, Set, Cdk6, Zfp365, Rbl2, Prep, Hmcn2, Atrip,
Mix23, Sgip1, Ckmt1, Nebl, Slc3a2, Thyn1, Wdr74, Tnfrsf8, Adk, Wdr12, Nomo1, Afg2a, Wdr46, Tef, Tnfrsf9, Gar1, Jun, Exoc4, Ifi211, Plod2, Pitrm1, Adam19, Batf3, Lyar, Bbc3

Down-regulated or lower (250):
Nccrp1, Notch2, Zyx, Borcs7, Rsph10b, Itgb2, Syap1, Smim24, Ablim2, Gzmm, Med12l, Klrg1, Paqr4, Mrtfa, Itga4, Sppl3, Qrfp, Zeb2, Ccnb2, Casp9, Gsap, Tnfrsf22, Dap, Cenpa, Slc12a6,
Nhsl2, Hexb, Rassf2, Selenom, Ccdc163, Atp6v0a2, Pik3r1, Dock5, Agtrap, Klf2, Dennd4c, Myo1f, Gm9385, Cx3cr1, Ptprj, Crot, Smug1, Cd7, Ttc7, Tmem71, Orai2, Pxylp1, Mki67, Ift54, Capns1,
Rtn4rl1, Psap, Tmsb4x, Gimap6, Atp1b3, Irag2, H2az1, Fam117a, Cd52, Cmtm4, Slc25a45, Ctsc, Snx10, Plcxd2, Knstrn, Epha8, Errfi1, Lrrc8a, Rara, Rap1gap2, Myl12b, Smpdl3b, Itgax, Spag1, Sike1,
Soat1, Rasgrp1, Gimap8, H6pd, Arl4c, Ctsd, Tns2, Cds2, Slco3a1, Txndc5, Jak1, Ccng2, Rap2a, Slc37a1, Plekho1, Plek, Slc17a9, Tent5a, Gosr1, Anln, Tbc1d20, Eme1, Hip1, Pias3, Tbc1d22b,
Id2, Chek2, Axin2, Sytl2, Mllt1, Fhip2a, Matcap1, S1pr5, Miip, Ly6a2, Epsti1, Nrm, Elf4, Septin8, Mxd3, Aldh3a2, Ccl5, Serpinb9b, Ccdc28a, Hdac5, Nrarp, Lfng, Rcn3, Atp1a1, Acat2,
Limk1, Cdkn1b, Tor4a, Palm, Adgrl1, B3glct, Rab11fip4, Acp5, Swap70, Itgam, S1pr1, Pdik1l, Crybb1, Golm1, Gpx8, Cyria, Ifitm10, Pogk, Eml3, Il18rap, Arl4d, Fhip2b, Thap3, Acsbg1, Gzma,
Pan2, Phf13, Slc27a4, Nfic, Cog3, Rbl1, Tnfrsf13c, Aspm, Klf3, Pygm, Aak1, Toe1, Fryl, Entrep3, Arhgap4, Ube2g2, 1700025G04Rik, Rom1, Fbxw7, Marveld1, Cyb561d1, Chsy1, Ppp2r5a, Nin, Nod1,
Tmem131l, Pea15a, Ctps2, Fut8, Gimap4, Igf2r, Mindy1, Cdk19, Gimap3, Snx11, Fcgrt, Acer1, Hjurp, Hcst, Cd96, Fosl2, Zyg11b, Zcchc18, Baiap3, Nuf2, Anxa4, Zfp652, Ripk3, Tprg1l, Acss2,
Gramd2b, Ahnak, Idh2, Srcin1, Itgad, Agfg2, Lsp1, Pgm2l1, Crybg2, 1700020L24Rik, Ikzf3, Hid1, Armc7, Inpp4a, Dnajc3, Efhd2, H2bc21, Pigv, Ncald, Apbb1ip, Ttyh3, Mis18a, Ctsw, Atp2a3, Acsf2,
Itpr3, Adcy7, Cercam, Serinc5, Smad3, Cdca7l, Pdpr, Ptgr3, Runx1, Pif1, Wbp1l, Myadm, Tedc1, Capn2, Tbkbp1, Prune1, Dpy19l1, Stard10, Rras2, Plekhg5, Ddx19b, Srd5a3, Pacs2, Clybl, Ntan1
